Organism: Homo sapiens
Source: Enrichr library LINCS L1000 Chem Pert
Set type: genes differentially expressed after treatment with a drug or compound
Resource: https://clue.io/

Up-regulated or higher (143):
- ABI2 (abl interactor 2)
- ABL1 (ABL proto-oncogene 1, non-receptor tyrosine kinase)
- ACKR4 (atypical chemokine receptor 4)
- ADAM10 (ADAM metallopeptidase domain 10)
- ADCY2 (adenylate cyclase 2)
- ADH5 (alcohol dehydrogenase 5 (class III), chi polypeptide)
- ADRA2A (adrenoceptor alpha 2A)
- AK2 (adenylate kinase 2)
- AKR1C2 (aldo-keto reductase family 1 member C2)
- ANP32A (acidic nuclear phosphoprotein 32 family member A)
- APOE (apolipoprotein E)
- ARHGAP28 (Rho GTPase activating protein 28)
- ARHGAP33 (Rho GTPase activating protein 33)
- ARHGEF18 (Rho/Rac guanine nucleotide exchange factor 18)
- ARID4B (AT-rich interaction domain 4B)
- ARID5A (AT-rich interaction domain 5A)
- ASB4 (ankyrin repeat and SOCS box containing 4)
- ASMT (acetylserotonin O-methyltransferase)
- ASRGL1 (asparaginase and isoaspartyl peptidase 1)
- ASS1 (argininosuccinate synthase 1)
- ATP11A (ATPase phospholipid transporting 11A)
- ATP2B1 (ATPase plasma membrane Ca2+ transporting 1)
- ATP5PF (ATP synthase peripheral stalk subunit F6)
- ATXN10 (ataxin 10)
- BATF (basic leucine zipper ATF-like transcription factor)
- BCKDK (branched chain keto acid dehydrogenase kinase)
- BCL2L14 (BCL2 like 14)
- BMP3 (bone morphogenetic protein 3)
- BTBD2 (BTB domain containing 2)
- BTF3P11 (basic transcription factor 3 pseudogene 11)
- C2CD5 (C2 calcium dependent domain containing 5)
- C5 (complement C5)
- CA12 (carbonic anhydrase 12)
- CA14 (carbonic anhydrase 14)
- CABP5 (calcium binding protein 5)
- CACNG4 (calcium voltage-gated channel auxiliary subunit gamma 4)
- CACNG5 (calcium voltage-gated channel auxiliary subunit gamma 5)
- CACYBP (calcyclin binding protein)
- CALU (calumenin)
- CBFA2T2 (CBFA2/RUNX1 partner transcriptional co-repressor 2)
- CBLL1 (Cbl proto-oncogene like 1)
- CCL25 (C-C motif chemokine ligand 25)
- CD40 (CD40 molecule)
- CDC20 (cell division cycle 20)
- CDC25B (cell division cycle 25B)
- CDH3 (cadherin 3)
- CDHR1 (cadherin related family member 1)
- CEP72 (centrosomal protein 72)
- CEP76 (centrosomal protein 76)
- CHRDL1 (chordin like 1)
- CHRNA9 (cholinergic receptor nicotinic alpha 9 subunit)
- CIZ1 (CDKN1A interacting zinc finger protein 1)
- CLCN7 (Cl-/H+ antiporter 7)
- CLCNKB (chloride voltage-gated channel Kb)
- CLEC4A (C-type lectin domain family 4 member A)
- CLPX (caseinolytic mitochondrial matrix peptidase chaperone subunit X)
- CLTA (clathrin light chain A)
- COL8A2 (collagen type VIII alpha 2 chain)
- CORIN (corin, serine peptidase)
- CPA4 (carboxypeptidase A4)
- CPED1 (cadherin like and PC-esterase domain containing 1)
- CPNE3 (copine 3)
- CREB1 (cAMP responsive element binding protein 1)
- CRISP1 (cysteine rich secretory protein 1)
- CTF1 (cardiotrophin 1)
- CUL5 (cullin 5)
- CYP2J2 (cytochrome P450 family 2 subfamily J member 2)
- CYP2W1 (cytochrome P450 family 2 subfamily W member 1)
- DBH (dopamine beta-hydroxylase)
- DCAF10 (DDB1 and CUL4 associated factor 10)
- DDB2 (damage specific DNA binding protein 2)
- DLGAP4 (DLG associated protein 4)
- DNAH9 (dynein axonemal heavy chain 9)
- DNMT3L (DNA methyltransferase 3 like)
- DNTTIP2 (deoxynucleotidyltransferase terminal interacting protein 2)
- DRD2 (dopamine receptor D2)
- DSG2 (desmoglein 2)
- DYNC2LI1 (dynein cytoplasmic 2 light intermediate chain 1)
- EDA2R (ectodysplasin A2 receptor)
- EHD2 (EH domain containing 2)
- EI24 (EI24 autophagy associated transmembrane protein)
- EIF1AX (eukaryotic translation initiation factor 1A X-linked)
- EIF4B (eukaryotic translation initiation factor 4B)
- ENTREP3 (endosomal transmembrane epsin interactor 3)
- EP400 (E1A binding protein p400)
- EPOR (erythropoietin receptor)
- ERLIN1 (ER lipid raft associated 1)
- FADS1 (fatty acid desaturase 1)
- FAM13B (family with sequence similarity 13 member B)
- FBXL12 (F-box and leucine rich repeat protein 12)
- FBXO9 (F-box protein 9)
- GAR1 (GAR1 ribonucleoprotein)
- GMNN (geminin DNA replication inhibitor)
- GNAT1 (G protein subunit alpha transducin 1)
- GNB5 (G protein subunit beta 5)
- GREM2 (gremlin 2, DAN family BMP antagonist)
- GRID2 (glutamate ionotropic receptor delta type subunit 2)
- GTSE1 (G2 and S-phase expressed 1)
- H2BC8 (H2B clustered histone 8)
- HBB (hemoglobin subunit beta)
- HOMER2 (homer scaffold protein 2)
- HSD17B11 (hydroxysteroid 17-beta dehydrogenase 11)
- IL22RA1 (interleukin 22 receptor subunit alpha 1)
- INVS (inversin)
- JUN (Jun proto-oncogene, AP-1 transcription factor subunit)
- KXD1 (KxDL motif containing 1)
- LRPAP1 (LDL receptor related protein associated protein 1)
- LSM14A (LSM14A mRNA processing body assembly factor)
- MAIP1 (matrix AAA peptidase interacting protein 1)
- MNAT1 (MNAT1 component of CDK activating kinase)
- MVB12B (multivesicular body subunit 12B)
- NAXD (NAD(P)HX dehydratase)
- NOTCH1 (notch receptor 1)
- NPHP4 (nephrocystin 4)
- NPRL3 (NPR3 like, GATOR1 complex subunit)
- NRF1 (nuclear respiratory factor 1)
- PCDH7 (protocadherin 7)
- PLSCR4 (phospholipid scramblase 4)
- PLVAP (plasmalemma vesicle associated protein)
- PLXDC1 (plexin domain containing 1)
- PLXNA1 (plexin A1)
- PPARG (peroxisome proliferator activated receptor gamma)
- PPFIBP2 (PPFIB scaffold protein 2)
- PRKAG2 (protein kinase AMP-activated non-catalytic subunit gamma 2)
- PRKCI (protein kinase C iota)
- PTK2B (protein tyrosine kinase 2 beta)
- RBM15B (RNA binding motif protein 15B)
- RFC2 (replication factor C subunit 2)
- RIMS2 (regulating synaptic membrane exocytosis 2)
- RPA2 (replication protein A2)
- RRP8 (ribosomal RNA processing 8)
- SLC25A13 (solute carrier family 25 member 13)
- SLC27A3 (solute carrier family 27 member 3)
- SLC29A1 (solute carrier family 29 member 1 (Augustine blood group))
- SLC30A10 (solute carrier family 30 member 10)
- SLC38A6 (solute carrier family 38 member 6)
- SNCA (synuclein alpha)
- SPPL2B (signal peptide peptidase like 2B)
- SRPK3 (SRSF protein kinase 3)
- SSTR3 (somatostatin receptor 3)
- STX1A (syntaxin 1A)
- STXBP2 (syntaxin binding protein 2)
- TRIM13 (tripartite motif containing 13)

Down-regulated or lower (54):
- NRXN2 (neurexin 2)
- FOLH1 (folate hydrolase 1)
- BHMT2 (betaine--homocysteine S-methyltransferase 2)
- HLA-DMA (major histocompatibility complex, class II, DM alpha)
- TIMM9 (translocase of inner mitochondrial membrane 9)
- IGHM (immunoglobulin heavy constant mu)
- ARAP3 (ArfGAP with RhoGAP domain, ankyrin repeat and PH domain 3)
- HAL (histidine ammonia-lyase)
- SUV39H1 (SUV39H1 histone lysine methyltransferase)
- BCL2 (BCL2 apoptosis regulator)
- H2AC6 (H2A clustered histone 6)
- NPRL3 (NPR3 like, GATOR1 complex subunit)
- DRAM1 (DNA damage regulated autophagy modulator 1)
- APOE (apolipoprotein E)
- DLEC1 (DLEC1 cilia and flagella associated protein)
- EED (embryonic ectoderm development)
- FERMT2 (FERM domain containing kindlin 2)
- FZR1 (fizzy and cell division cycle 20 related 1)
- KLHL21 (kelch like family member 21)
- FAM131B (family with sequence similarity 131 member B)
- COL11A2 (collagen type XI alpha 2 chain)
- ANO10 (anoctamin 10)
- HFE (homeostatic iron regulator)
- TFDP1 (transcription factor Dp-1)
- ELMO1 (engulfment and cell motility 1)
- ZNF586 (zinc finger protein 586)
- KRT19P2 (keratin 19 pseudogene 2)
- BCL6 (BCL6 transcription repressor)
- CCND3 (cyclin D3)
- GFI1B (growth factor independent 1B transcriptional repressor)
- GNAS (GNAS complex locus)
- CDT1 (chromatin licensing and DNA replication factor 1)
- DLGAP1 (DLG associated protein 1)
- POU4F2 (POU class 4 homeobox 2)
- JMJD6 (jumonji domain containing 6, arginine demethylase and lysine hydroxylase)
- GABBR1 (gamma-aminobutyric acid type B receptor subunit 1)
- ADGRE3 (adhesion G protein-coupled receptor E3)
- RPL3 (ribosomal protein L3)
- APOOL (apolipoprotein O like)
- CD8B (CD8 subunit beta)
- PTPN21 (protein tyrosine phosphatase non-receptor type 21)
- CNOT4 (CCR4-NOT transcription complex subunit 4)
- OGFOD1 (2-oxoglutarate and iron dependent oxygenase domain containing 1)
- IGFBP6 (insulin like growth factor binding protein 6)
- IDS (iduronate 2-sulfatase)
- GMIP (GEM interacting protein)
- DHX34 (DExH-box helicase 34)
- CMA1 (chymase 1)
- GPATCH3 (G-patch domain containing 3)
- CREBL2 (cAMP responsive element binding protein like 2)
- CHMP6 (charged multivesicular body protein 6)
- GPX7 (glutathione peroxidase 7)
- ARL1 (ARF like GTPase 1)
- ACOX1 (acyl-CoA oxidase 1)

Set: CPC006 VCAP 6H-BRD-K64642496-40.0
